P-Nitroaniline
Homo sapiens, Enrichr library LINCS L1000 Chem Pert Consensus Sigs

Set type: genes differentially expressed after treatment with a drug or compound
Resource: https://maayanlab.cloud/sigcom-lincs/#/Download

Up-regulated or higher (247):
KRT6B, KLK5, PDCD4, OPN3, SCD, NRN1, CHD7, RAD23B, AKR1C2, ESRP1, IFITM1, CST3, GGCT, CCND2, CTSV, GTF2I, POLR1D, FGFBP1, TMEM259, ZBED2, IGFBP2, FABP1, COL4A6, PNOC, NSDHL,
VDAC1, MAOA, TMT1A, AVL9, DHCR7, MAFB, FABP4, SLC39A4, FKBP5, RNASE6, UXT, CYP51A1, KLHL3, KCNJ16, SLC7A7, TM7SF2, GOLGA8A, ERMP1, RPS26, ERG28, KIF14, GNAS, ATP5ME, ZBTB1, CD151,
TECR, RPS5, EIF3M, ARHGEF40, SNRPE, HMGCS1, GPC3, MRPS16, WT1, ACAT2, SLC6A15, TIMP4, F13A1, KCNK1, CHAC1, CPS1, EEF1D, ATP5MC2, MYO5C, TFDP2, FKBP9, PCBP2, KRT18, SUCLG2, RBM3,
JADE2, EFNA1, PRMT1, CA12, FDPS, TIMM9, RPS17, UBE2S, HLA-DMA, EIF3F, YBX3, IGF2BP3, TMEM135, POLG2, LYN, CTSG, KRT5, ZBTB38, ERVMER34-1, DEFA5, LSM5, ATP5F1E, ATP5F1D, TP53I3, SERPINB5,
KLK7, KLK11, CALB1, HMG20B, ST14, RARRES1, HMGN3, RPS25, LRIF1, RPL36, GLB1L2, RNF167, CD99, SPRR1B, KLF5, EXOSC4, ZFP36L2, AQP1, KANK1, CALM3, SRPX, TRIM29, IER5, LSM7, TXNIP,
AKR1C3, ELK3, TENT5A, ZBED5, BACE2, THOC7, AKR1C1, ERGIC3, FAM117A, RNASE3, PYCARD, HADHA, UCP2, KRT6A, EAF2, AKR1B10, JUP, POLR2L, SLC25A6, KLK6, GGH, PDGFC, MSMO1, HMBS, PHKA1,
GSTP1, SPATS2L, RSL1D1, SERPINB7, AREG, TARBP1, PTBP3, TRAF3, ADRB2, GAS6, REG1A, NOTCH1, ARID1A, CLDN7, ITGB4, AMMECR1, BEX1, SH3YL1, IL1RAP, REG3A, SNX11, DEFB1, E2F5, PSAT1, KLHL21,
GSTT1, SLC7A8, INAVA, KRT14, MRPL23, AHCY, LAP3, SPAST, RREB1, REG1B, CD36, GPATCH8, TMEM258, TPRKB, LDHB, SIRT3, RPL29, CSTA, SELPLG, MRPL57, NYNRIN, KRT81, ATP5IF1, CASP10, SKP2,
TRAPPC3, SPTSSA, RPL36AL, GRK2, CLEC11A, HEBP2, SC5D, XK, SCNN1A, SLC37A4, OSGEPL1, ATRAID, CASP2, CKS2, EEF2, EDF1, PIP, TUBA4A, INSR, IDI1, VWF, NDUFB1, LIPG, PGLS, TCF7L1,
ALDOB, PGAP2, HOMER3, ESD, IARS2, STAP2, PPP1R13B, DHRS2, ASS1, SFRP1, SQLE, METTL5, ACAA1, DEFA6, SGPP1, PRSS8, SELENOP, GPX3, S100A14, PLSCR3, PAN2, MEPCE

Down-regulated or lower (250):
ABCC4, ACTA1, ADAMTSL3, ADIRF, AKT1, ALDH2, AMIGO2, ANXA5, ARHGEF10, ARPP21, ATF3, ATP6V0D1, ATP6V1D, ATP6V1E1, ATP9A, BBOF1, BCL2A1, BICC1, CANT1, CAP2, CAPN2, CAV1, CAV2, CCL20, CCL4,
CCL5, CCN1, CCN2, CCN3, CCR5, CCRL2, CD3E, CD40, CD69, CD83, CD8A, CD9, CDH11, CEACAM6, CHI3L1, CHMP4A, CHMP7, CHN1, CHRNA3, CHST15, CLDN10, CLU, CNDP2, CNN3, COL6A3,
COX7A1, CP, CRISP3, CSNK1A1, CSRP2, CTSK, CXCL2, CXCL5, CYP27A1, DCLK1, DDX21, DES, DIMT1, DLC1, DLD, DNAJA3, DNAJB1, DNM3, DOCK10, DOCK4, DUSP5, EEF1A2, EFEMP1, EFHD1, EGLN3,
EMP3, ENAH, ENO2, ENPP1, ENPP4, EPHA3, ERAP1, ESR1, EVI2A, EZR, FERMT2, FGFR1, FHOD3, FOXF1, FRZB, FXYD2, GABARAPL2, GALNT7, GCC2, GEM, GFRA1, GHITM, GJA1, GLIPR1, GLO1,
GLUD1, GLUD2, GNG11, GNLY, GOT2, GPER1, GPM6B, GPRC5A, GRAMD1C, GREM1, GRIA2, GSDMB, GUCY1A1, GUCY1B1, GULP1, GZMA, GZMB, GZMK, HAMP, HOXB2, HPGD, HSPA1A, HSPB8, ID4, IFI27,
IKBKE, IL1R1, IL7, IL7R, INPP4B, ISL1, KIAA0753, KLF2, KMO, KPNA6, LAIR2, LOXL2, LPXN, LTF, MEIS2, MET, MFHAS1, MITF, MLPH, MMP19, MMP7, MOXD1, MREG, MTCL1, MUC5B,
MYBL1, MYBPC1, MYO6, MYOF, MYOT, NFATC3, NKG7, NME7, NPR3, NR4A1, ORM1, PACSIN2, PAPSS2, PDE4A, PDE4DIP, PDGFRA, PDLIM3, PENK, PFKFB3, PFKP, PGAM1, PKM, PLEKHA5, PLEKHM1, PLP1,
PLPP3, PMP22, PNMA2, PPP1R3C, PPP2CB, PRF1, PRKACB, PRKAR2B, PRKCH, PRKCQ, PRUNE2, PSCA, PSD3, PTGDS, PTPRC, PTPRN2, PTTG1IP, PXDN, RARRES2, RASGRP1, RBPMS, RCAN1, RCAN2, RCBTB2, RGL1,
RGS1, RGS4, RHOB, S100P, SARAF, SCGB1D2, SCGB2A2, SDC4, SEMA3C, SHB, SHOX2, SLC2A3, SLC38A1, SLN, SRGN, SSPN, STOM, STX3, SULT1C2, SUPV3L1, SYNM, TACC1, TBXA2R, TCIM, TFPI,
THBS1, TIAM1, TIMP3, TMC5, TMEM14A, TMEM47, TNC, TOX3, TPM2, TPM4, TRIP6, TSPAN1, TTN, TWIST1, VAT1, VCAM1, VCL, VPS35, WDTC1, WNT5A, WSB1, WWP2, XRCC6, ZFP36L1, ZNF365
